Set: Nafamostat (mesylate)_PANC-1
Species: Homo sapiens
Database: Harmonizome dataset Tahoe Therapeutics Tahoe 100M Perturbation Atlas
Description: Nafamostat (mesylate) perturbation in PANC-1 cell line (Tahoe Therapeutics)
Set type: drug perturbation
Association: gene-drug perturbation associations by differential expression of gene following drug perturbation
Measurement: gene expression by RNA-seq

Increased expression (100):
ERRFI1, AKAP12, VIM, RPL4, WWTR1, PLEKHG2, TMEM41B, VCL, TBC1D8, CD44, GCNT2, EIF1, SCD, RTN4, VMP1, TXNRD1, SLC38A2, PABPC1, DGKD, OGA, TM4SF1, NFE2L2, SEMA4B, JMJD1C, RBM39,
PTPN12, NCEH1, SPRED2, FHL2, GARS1, IPO7, RPS2, OSMR, ARHGAP29, ANGPTL4, SRRM2, ETS1, EGR1, ITGB1, CSNK1A1, PITPNC1, LOC102724023, ERO1A, RBM25, DSCAM, RPS16, KLF7, ITGAV, MAP1B, TNFRSF10B,
SMURF1, ITGB5, PRRC2C, SMURF2, BCL2L1, ARRDC3, TMEM87A, HLA-A, SMYD3, THOC2, ITGA2, EPAS1, MKI67, NFAT5, SEPTIN10, ZBTB20, PHF14, BAIAP2L1, RPS12, STAT3, SQSTM1, ZFP36, SRSF11, KTN1, KPNB1,
GPRC5A, AHNAK2, IL6ST, MAP3K20, ELL2, ASPH, KLF6, CARD18, FOSL1, CTNND1, ARHGEF12, SLC4A7, LRRFIP1, TRIM56, EIF2S2, BMP6, PARP14, NPC1, RPL12, RPL26, GCC2, FAM3C, ANXA2, BMERB1, GOLT1A

Decreased expression (100):
- KCNMA1 (potassium calcium-activated channel subfamily M alpha 1)
- TRIO (trio Rho guanine nucleotide exchange factor)
- HSP90B1 (heat shock protein 90 beta family member 1)
- GAPDH (glyceraldehyde-3-phosphate dehydrogenase)
- ZCCHC7 (zinc finger CCHC-type containing 7)
- HSPA5 (heat shock protein family A (Hsp70) member 5)
- NAV2 (neuron navigator 2)
- AHNAK (AHNAK nucleoprotein)
- THSD4 (thrombospondin type 1 domain containing 4)
- FNDC3B (fibronectin type III domain containing 3B)
- EEPD1 (endonuclease/exonuclease/phosphatase family domain containing 1)
- HSPG2 (heparan sulfate proteoglycan 2)
- SERPINE1 (serpin family E member 1)
- EIF4G2 (eukaryotic translation initiation factor 4 gamma 2)
- FMNL2 (formin like 2)
- PTK2 (protein tyrosine kinase 2)
- CTBP2 (C-terminal binding protein 2)
- PTMA (prothymosin alpha)
- TNS3 (tensin 3)
- SLC35F3 (solute carrier family 35 member F3)
- HNRNPA2B1 (heterogeneous nuclear ribonucleoprotein A2/B1)
- KCNQ5 (potassium voltage-gated channel subfamily Q member 5)
- HMGA1 (high mobility group AT-hook 1)
- TANC2 (tetratricopeptide repeat, ankyrin repeat and coiled-coil containing 2)
- SPAG9 (sperm associated antigen 9)
- INTS6 (integrator complex subunit 6)
- P4HB (prolyl 4-hydroxylase subunit beta)
- PKM (pyruvate kinase M1/2)
- COL18A1 (collagen type XVIII alpha 1 chain)
- HMGA2 (high mobility group AT-hook 2)
- MORF4L2 (mortality factor 4 like 2)
- ATG7 (autophagy related 7)
- CMIP (c-Maf inducing protein)
- MYO10 (myosin X)
- PDIA3 (protein disulfide isomerase family A member 3)
- AGAP1 (ArfGAP with GTPase domain, ankyrin repeat and PH domain 1)
- CANX (calnexin)
- TMSB10 (thymosin beta 10)
- POTEF (POTE ankyrin domain family member F)
- NHSL1 (NHS like 1)
- GNB1 (G protein subunit beta 1)
- SPDYA (speedy/RINGO cell cycle regulator family member A)
- ZSWIM6 (zinc finger SWIM-type containing 6)
- RNF220 (ring finger protein 220)
- UBAP2 (ubiquitin associated protein 2)
- HSP90AA1 (heat shock protein 90 alpha family class A member 1)
- HIVEP3 (HIVEP zinc finger 3)
- PPP6R3 (protein phosphatase 6 regulatory subunit 3)
- NBAS (NBAS subunit of NRZ tethering complex)
- CTSD (cathepsin D)
- TAOK1 (TAO kinase 1)
- AKAP13 (A-kinase anchoring protein 13)
- DST (dystonin)
- ATP2A2 (ATPase sarcoplasmic/endoplasmic reticulum Ca2+ transporting 2)
- RERE (arginine-glutamic acid dipeptide repeats)
- NUP98 (nucleoporin 98 and 96 precursor)
- ASCC3 (activating signal cointegrator 1 complex subunit 3)
- DIAPH2 (diaphanous related formin 2)
- CNOT1 (CCR4-NOT transcription complex subunit 1)
- LRPPRC (leucine rich pentatricopeptide repeat containing)
- CD109 (CD109 molecule)
- TEAD1 (TEA domain transcription factor 1)
- LPP (LIM domain containing preferred translocation partner in lipoma)
- ARID1B (AT-rich interaction domain 1B)
- SEPTIN9 (septin 9)
- HM13 (histocompatibility minor 13)
- SUPT3H (SPT3 homolog, SAGA and STAGA complex component)
- SND1 (staphylococcal nuclease and tudor domain containing 1)
- IBTK (inhibitor of Bruton tyrosine kinase)
- SMAD3 (SMAD family member 3)
- FLNA (filamin A)
- FNIP1 (folliculin interacting protein 1)
- PTPRJ (protein tyrosine phosphatase receptor type J)
- HSP90AB1 (heat shock protein 90 alpha family class B member 1)
- SAMD4A (sterile alpha motif domain containing 4A)
- P4HA1 (prolyl 4-hydroxylase subunit alpha 1)
- SUCO (SUN domain containing ossification factor)
- SMG1 (SMG1 nonsense mediated mRNA decay associated PI3K related kinase)
- PRKCA (protein kinase C alpha)
- DOCK1 (dedicator of cytokinesis 1)
- LDHA (lactate dehydrogenase A)
- SEC24D (SEC24 homolog D, COPII component)
- TTC3 (tetratricopeptide repeat domain 3)
- TIAM2 (TIAM Rac1 associated GEF 2)
- GRK5 (G protein-coupled receptor kinase 5)
- PSMC4 (proteasome 26S subunit, ATPase 4)
- NEK10 (NIMA related kinase 10)
- QKI (QKI, KH domain containing RNA binding)
- RYK (receptor like tyrosine kinase)
- CNNM2 (cyclin and CBS domain divalent metal cation transport mediator 2)
- MTCL1 (microtubule crosslinking factor 1)
- UAP1 (UDP-N-acetylglucosamine pyrophosphorylase 1)
- GOLGA4 (golgin A4)
- SDK1 (sidekick cell adhesion molecule 1)
- HNRNPU (heterogeneous nuclear ribonucleoprotein U)
- COPB2 (coat protein complex I subunit beta 2)
- AP3B1 (adaptor related protein complex 3 subunit beta 1)
- AKT2 (AKT serine/threonine kinase 2)
- TBL1XR1 (TBL1X/Y related 1)
- FTL (ferritin light chain)
